Organism: Homo sapiens
Source: Harmonizome dataset Tahoe Therapeutics Tahoe 100M Perturbation Atlas
Set type: drug perturbation
Association: gene-drug perturbation associations by differential expression of gene following drug perturbation
Measurement: gene expression by RNA-seq

Increased expression (100):
- GBE1 (1,4-alpha-glucan branching enzyme 1)
- ENO1 (enolase 1)
- NPM1 (nucleophosmin 1)
- PKM (pyruvate kinase M1/2)
- STC2 (stanniocalcin 2)
- CXCL8 (C-X-C motif chemokine ligand 8)
- HNRNPA2B1 (heterogeneous nuclear ribonucleoprotein A2/B1)
- TMSB4X (thymosin beta 4 X-linked)
- MYH9 (myosin heavy chain 9)
- CALR (calreticulin)
- KMT2C (lysine methyltransferase 2C)
- HSP90AB1 (heat shock protein 90 alpha family class B member 1)
- FNDC3B (fibronectin type III domain containing 3B)
- FAT1 (FAT atypical cadherin 1)
- SRRM2 (serine/arginine repetitive matrix 2)
- TPM3 (tropomyosin 3)
- TXNIP (thioredoxin interacting protein)
- SEC23A (SEC23 homolog A, COPII component)
- SPTBN1 (spectrin beta, non-erythrocytic 1)
- ERRFI1 (ERBB receptor feedback inhibitor 1)
- RNF145 (ring finger protein 145)
- ZNF292 (zinc finger protein 292)
- KCNMA1 (potassium calcium-activated channel subfamily M alpha 1)
- BIRC6 (baculoviral IAP repeat containing 6)
- HIVEP2 (HIVEP zinc finger 2)
- ZNF148 (zinc finger protein 148)
- AKAP12 (A-kinase anchoring protein 12)
- PLOD2 (procollagen-lysine,2-oxoglutarate 5-dioxygenase 2)
- GPC6 (glypican 6)
- CD109 (CD109 molecule)
- AKAP9 (A-kinase anchoring protein 9)
- NUP58 (nucleoporin 58)
- ERO1A (endoplasmic reticulum oxidoreductase 1 alpha)
- VEGFA (vascular endothelial growth factor A)
- FAM13A (family with sequence similarity 13 member A)
- HUWE1 (HECT, UBA and WWE domain containing E3 ubiquitin protein ligase 1)
- COPA (coat protein complex I subunit alpha)
- TPR (translocated promoter region, nuclear basket protein)
- AHR (aryl hydrocarbon receptor)
- ZCCHC7 (zinc finger CCHC-type containing 7)
- AFDN (afadin, adherens junction formation factor)
- POTEF (POTE ankyrin domain family member F)
- CLTC (clathrin heavy chain)
- APLP2 (amyloid beta precursor like protein 2)
- MTR (5-methyltetrahydrofolate-homocysteine methyltransferase)
- ITGB1 (integrin subunit beta 1)
- PRRC2C (proline rich coiled-coil 2C)
- CCNL1 (cyclin L1)
- DNAJC3 (DnaJ heat shock protein family (Hsp40) member C3)
- PPP1R15A (protein phosphatase 1 regulatory subunit 15A)
- INSIG2 (insulin induced gene 2)
- SOD2 (superoxide dismutase 2)
- BIRC3 (baculoviral IAP repeat containing 3)
- RBPJ (recombination signal binding protein for immunoglobulin kappa J region)
- DOCK5 (dedicator of cytokinesis 5)
- UBR4 (ubiquitin protein ligase E3 component n-recognin 4)
- UBA6 (ubiquitin like modifier activating enzyme 6)
- ARRDC3 (arrestin domain containing 3)
- PPFIBP1 (PPFIB scaffold protein 1)
- YWHAG (tyrosine 3-monooxygenase/tryptophan 5-monooxygenase activation protein gamma)
- BHLHE40 (basic helix-loop-helix family member e40)
- FMNL2 (formin like 2)
- MGAT5 (alpha-1,6-mannosylglycoprotein 6-beta-N-acetylglucosaminyltransferase)
- RAD23B (RAD23 nucleotide excision repair protein B)
- P4HA1 (prolyl 4-hydroxylase subunit alpha 1)
- PDS5A (PDS5 cohesin associated factor A)
- TRIO (trio Rho guanine nucleotide exchange factor)
- MMAB (metabolism of cobalamin associated B)
- RPL41 (ribosomal protein L41)
- EEF1A1 (eukaryotic translation elongation factor 1 alpha 1)
- ATP11A (ATPase phospholipid transporting 11A)
- HNRNPA1 (heterogeneous nuclear ribonucleoprotein A1)
- PAPOLA (poly(A) polymerase alpha)
- MRPS6 (mitochondrial ribosomal protein S6)
- CDH11 (cadherin 11)
- CTNNA1 (catenin alpha 1)
- HNRNPR (heterogeneous nuclear ribonucleoprotein R)
- HYOU1 (hypoxia up-regulated 1)
- MYO1B (myosin IB)
- ZBTB20 (zinc finger and BTB domain containing 20)
- CSDE1 (cold shock domain containing E1)
- MYOF (myoferlin)
- EGFR (epidermal growth factor receptor)
- RUNX2 (RUNX family transcription factor 2)
- SRRM1 (serine and arginine repetitive matrix 1)
- ZFP36L1 (ZFP36 like 1 zinc finger CCCH-type)
- MSN (moesin)
- JAK1 (Janus kinase 1)
- ANXA5 (annexin A5)
- ATP13A3 (ATPase 13A3)
- HNRNPH1 (heterogeneous nuclear ribonucleoprotein H1)
- RANBP2 (RAN binding protein 2)
- WAC (WW domain containing adaptor with coiled-coil)
- ARFGEF1 (ARF guanine nucleotide exchange factor 1)
- PRPF8 (pre-mRNA processing factor 8)
- KDM6A (lysine demethylase 6A)
- KDM3A (lysine demethylase 3A)
- ITCH (itchy E3 ubiquitin protein ligase)
- MORF4L2 (mortality factor 4 like 2)
- SHB (SH2 domain containing adaptor protein B)

Decreased expression (100):
- GAPDH (glyceraldehyde-3-phosphate dehydrogenase)
- CYP1B1 (cytochrome P450 family 1 subfamily B member 1)
- PTGS2 (prostaglandin-endoperoxide synthase 2)
- SQSTM1 (sequestosome 1)
- HLA-B (major histocompatibility complex, class I, B)
- FN1 (fibronectin 1)
- VIM (vimentin)
- CD55 (CD55 molecule (Cromer blood group))
- GLIS3 (GLIS family zinc finger 3)
- MT2A (metallothionein 2A)
- ITGA2 (integrin subunit alpha 2)
- TPT1 (tumor protein, translationally-controlled 1)
- NDRG1 (N-myc downstream regulated 1)
- GNAS (GNAS complex locus)
- RPS6 (ribosomal protein S6)
- ETV1 (ETS variant transcription factor 1)
- ASH1L (ASH1 like histone lysine methyltransferase)
- NFE2L2 (NFE2 like bZIP transcription factor 2)
- POLR2A (RNA polymerase II subunit A)
- RPS24 (ribosomal protein S24)
- ABL2 (ABL proto-oncogene 2, non-receptor tyrosine kinase)
- SYT1 (synaptotagmin 1)
- DCBLD2 (discoidin, CUB and LCCL domain containing 2)
- EXT1 (exostosin glycosyltransferase 1)
- SLC25A37 (solute carrier family 25 member 37)
- RPL9 (ribosomal protein L9)
- OSMR (oncostatin M receptor)
- PDE4D (phosphodiesterase 4D)
- FTL (ferritin light chain)
- HMGA1 (high mobility group AT-hook 1)
- ASPM (assembly factor for spindle microtubules)
- MIS18BP1 (MIS18 binding protein 1)
- PTMA (prothymosin alpha)
- RRBP1 (ribosome binding protein 1)
- MAP1B (microtubule associated protein 1B)
- FNBP1 (formin binding protein 1)
- MKI67 (marker of proliferation Ki-67)
- ETV6 (ETS variant transcription factor 6)
- PARP14 (poly(ADP-ribose) polymerase family member 14)
- CENPF (centromere protein F)
- HMGA2 (high mobility group AT-hook 2)
- NRP1 (neuropilin 1)
- ANKRD28 (ankyrin repeat domain 28)
- TMSB10 (thymosin beta 10)
- MAP3K5 (mitogen-activated protein kinase kinase kinase 5)
- FOXP1 (forkhead box P1)
- ZSWIM6 (zinc finger SWIM-type containing 6)
- ARL6IP1 (ARL6 interacting reticulophagy regulator 1)
- LOC112694756 (uncharaterized LOC112694756)
- S100A10 (S100 calcium binding protein A10)
- RPLP1 (ribosomal protein lateral stalk subunit P1)
- RAB7A (RAB7A, member RAS oncogene family)
- HSPA5 (heat shock protein family A (Hsp70) member 5)
- RPS16 (ribosomal protein S16)
- IFI16 (interferon gamma inducible protein 16)
- IER3 (immediate early response 3)
- SVIL (supervillin)
- RASSF8 (Ras association domain family member 8)
- TFPI2 (tissue factor pathway inhibitor 2)
- RPS8 (ribosomal protein S8)
- RPL38 (ribosomal protein L38)
- PLEKHA5 (pleckstrin homology domain containing A5)
- IFI27 (interferon alpha inducible protein 27)
- GNB1 (G protein subunit beta 1)
- UGDH (UDP-glucose 6-dehydrogenase)
- HS2ST1 (heparan sulfate 2-O-sulfotransferase 1)
- MARCHF6 (membrane associated ring-CH-type finger 6)
- SDCBP (syndecan binding protein)
- BICD1 (BICD cargo adaptor 1)
- RPL28 (ribosomal protein L28)
- CD44 (CD44 molecule (IN blood group))
- S100A6 (S100 calcium binding protein A6)
- IRF2BP2 (interferon regulatory factor 2 binding protein 2)
- TAX1BP1 (Tax1 binding protein 1)
- DDX5 (DEAD-box helicase 5)
- B4GALT5 (beta-1,4-galactosyltransferase 5)
- TOP2A (DNA topoisomerase II alpha)
- RPS5 (ribosomal protein S5)
- RPS28 (ribosomal protein S28)
- RTN4 (reticulon 4)
- RIGI (RNA sensor RIG-I)
- CENPE (centromere protein E)
- NUCKS1 (nuclear casein kinase and cyclin dependent kinase substrate 1)
- AHRR (aryl hydrocarbon receptor repressor)
- RPS21 (ribosomal protein S21)
- MAPK8 (mitogen-activated protein kinase 8)
- ACSL4 (acyl-CoA synthetase long chain family member 4)
- BSG (basigin (Ok blood group))
- NUMB (NUMB endocytic adaptor protein)
- NSMCE2 (NSE2 SUMO ligase component of SMC5/6 complex)
- STAU1 (staufen double-stranded RNA binding protein 1)
- RPL35A (ribosomal protein L35a)
- RPS25 (ribosomal protein S25)
- SELENOF (selenoprotein F)
- UBE2R2 (ubiquitin conjugating enzyme E2 R2)
- BLZF1 (basic leucine zipper nuclear factor 1)
- TXNRD1 (thioredoxin reductase 1)
- RANBP17 (RAN binding protein 17)
- NIPBL (NIPBL cohesin loading factor)
- RHOBTB3 (Rho related BTB domain containing 3)

Gene set: Mozavaptan_SW 900
Mozavaptan perturbation in SW 900 cell line (Tahoe Therapeutics)
